Set: BD-63-KJ69_1uM
Species: Homo sapiens
Database: Harmonizome dataset NIBR DRUG-seq U2OS MoA Box Gene Expression Profiles
Description: Dose=1uM, Calcipotriene, Vitamin D analog targeting BGLAP, VDR (Novartis, 5288783)
Link: https://pubchem.ncbi.nlm.nih.gov/compound/5288783
Set type: drug perturbation
Association: gene-drug perturbation associations by differential expression of gene following drug perturbation
Measurement: gene expression by RNA-seq

Increased expression (7):
- CYP24A1 (cytochrome P450 family 24 subfamily A member 1)
- CCNE1 (cyclin E1)
- EIF3F (eukaryotic translation initiation factor 3 subunit F)
- TRMT112 (tRNA methyltransferase activator subunit 11-2)
- MTHFD1 (methylenetetrahydrofolate dehydrogenase, cyclohydrolase and formyltetrahydrofolate synthetase 1)
- ALDH7A1 (aldehyde dehydrogenase 7 family member A1)
- ID3 (inhibitor of DNA binding 3)

Decreased expression (3):
- GSN (gelsolin)
- IER3 (immediate early response 3)
- SLC8B1 (solute carrier family 8 member B1)
